Gene set: BBL023172
Species: Homo sapiens
Database: Enrichr library Proteomics Drug Atlas 2023
Set type: proteins whose abundance changes after treatment with a compound
Resource: https://www.nature.com/articles/s41587-022-01539-0

Up-regulated or higher (144):
- ABHD14A (abhydrolase domain containing 14A)
- ABHD17C (abhydrolase domain containing 17C, depalmitoylase)
- ABHD18 (abhydrolase domain containing 18)
- ADAM11 (ADAM metallopeptidase domain 11)
- ANP32E (acidic nuclear phosphoprotein 32 family member E)
- ARHGAP22 (Rho GTPase activating protein 22)
- ARHGEF26 (Rho guanine nucleotide exchange factor 26)
- ARMC7 (armadillo repeat containing 7)
- AXL (AXL receptor tyrosine kinase)
- AZGP1 (alpha-2-glycoprotein 1, zinc-binding)
- B3GNT2 (UDP-GlcNAc:betaGal beta-1,3-N-acetylglucosaminyltransferase 2)
- B4GALT2 (beta-1,4-galactosyltransferase 2)
- BET1L (Bet1 golgi vesicular membrane trafficking protein like)
- BLZF1 (basic leucine zipper nuclear factor 1)
- BMP1 (bone morphogenetic protein 1)
- CALU (calumenin)
- CARD10 (caspase recruitment domain family member 10)
- CBX7 (chromobox 7)
- CFAP57 (cilia and flagella associated protein 57)
- CHAC1 (ChaC glutathione specific gamma-glutamylcyclotransferase 1)
- COQ10B (coenzyme Q10B)
- CRIM1 (cysteine rich transmembrane BMP regulator 1)
- CRY2 (cryptochrome circadian regulator 2)
- CTDNEP1 (CTD nuclear envelope phosphatase 1)
- CTDSP1 (CTD small phosphatase 1)
- CXCL16 (C-X-C motif chemokine ligand 16)
- CYTH3 (cytohesin 3)
- DAAM1 (dishevelled associated activator of morphogenesis 1)
- DCLRE1C (DNA cross-link repair 1C)
- DDX11 (DEAD/H-box helicase 11)
- DEDD (death effector domain containing)
- DPYD (dihydropyrimidine dehydrogenase)
- DTNA (dystrobrevin alpha)
- EEF2KMT (eukaryotic elongation factor 2 lysine methyltransferase)
- EIF1AX (eukaryotic translation initiation factor 1A X-linked)
- ENO1 (enolase 1)
- ERBB3 (erb-b2 receptor tyrosine kinase 3)
- FAM171A1 (family with sequence similarity 171 member A1)
- FAM241B (family with sequence similarity 241 member B)
- FBLIM1 (filamin binding LIM protein 1)
- FDPS (farnesyl diphosphate synthase)
- FGF19 (fibroblast growth factor 19)
- FOXRED2 (FAD dependent oxidoreductase domain containing 2)
- GINM1 (glycosylated integral membrane protein 1)
- GLMP (glycosylated lysosomal membrane protein)
- GLRX2 (glutaredoxin 2)
- GPATCH3 (G-patch domain containing 3)
- GPN3 (GPN-loop GTPase 3)
- GRHL1 (grainyhead like transcription factor 1)
- GRID1 (glutamate ionotropic receptor delta type subunit 1)
- GRK5 (G protein-coupled receptor kinase 5)
- HBB (hemoglobin subunit beta)
- HECA (HECA ribonucleoprotein granule regulator)
- HEXD (hexosaminidase D)
- HIVEP1 (HIVEP zinc finger 1)
- HMGN3 (high mobility group nucleosomal binding domain 3)
- HSP90AB1 (heat shock protein 90 alpha family class B member 1)
- IER3IP1 (immediate early response 3 interacting protein 1)
- IFT43 (intraflagellar transport 43)
- IGFN1 (immunoglobulin like and fibronectin type III domain containing 1)
- ISCA2 (iron-sulfur cluster assembly 2)
- KAT14 (lysine acetyltransferase 14)
- KIF21B (kinesin family member 21B)
- KLHL42 (kelch like family member 42)
- KYAT1 (kynurenine aminotransferase 1)
- LAMC3 (laminin subunit gamma 3)
- LINGO1 (leucine rich repeat and Ig domain containing 1)
- LYSMD3 (LysM domain containing 3)
- MAFF (MAF bZIP transcription factor F)
- MARCHF7 (membrane associated ring-CH-type finger 7)
- MERTK (MER proto-oncogene, tyrosine kinase)
- MROH6 (maestro heat like repeat family member 6)
- MSANTD4 (Myb/SANT DNA binding domain containing 4 with coiled-coils)
- MTF1 (metal regulatory transcription factor 1)
- MTFR2 (mitochondrial fission regulator 2)
- MYBPC2 (myosin binding protein C2)
- N4BP3 (NEDD4 binding protein 3)
- NECTIN2 (nectin cell adhesion molecule 2)
- NEMP2 (nuclear envelope integral membrane protein 2)
- NOS3 (nitric oxide synthase 3)
- OSGIN2 (oxidative stress induced growth inhibitor family member 2)
- PABPC1 (poly(A) binding protein cytoplasmic 1)
- PACS2 (phosphofurin acidic cluster sorting protein 2)
- PAH (phenylalanine hydroxylase)
- PES1 (pescadillo ribosomal biogenesis factor 1)
- PEX12 (peroxisomal biogenesis factor 12)
- PIGW (phosphatidylinositol glycan anchor biosynthesis class W)
- PIP (prolactin induced protein)
- PLD6 (phospholipase D family member 6)
- PRDM16 (PR/SET domain 16)
- PREX1 (phosphatidylinositol-3,4,5-trisphosphate dependent Rac exchange factor 1)
- PRKCH (protein kinase C eta)
- RHOA (ras homolog family member A)
- RHOBTB3 (Rho related BTB domain containing 3)
- RNF115 (ring finger protein 115)
- RPE (ribulose-5-phosphate-3-epimerase)
- RPGR (retinitis pigmentosa GTPase regulator)
- SAMD12 (sterile alpha motif domain containing 12)
- SELENOW (selenoprotein W)
- SGMS2 (sphingomyelin synthase 2)
- SLC11A2 (solute carrier family 11 member 2)
- SLC25A23 (solute carrier family 25 member 23)
- SLC66A2 (solute carrier family 66 member 2)
- SLF2 (SMC5/6 complex localization factor 2)
- SMAD1 (SMAD family member 1)
- SMARCC2 (SWI/SNF related BAF chromatin remodeling complex subunit C2)
- SMIM12 (small integral membrane protein 12)
- SPC24 (SPC24 component of NDC80 kinetochore complex)
- SPOPL (speckle type BTB/POZ protein like)
- SPPL2B (signal peptide peptidase like 2B)
- TEAD3 (TEA domain transcription factor 3)
- TIMM10B (translocase of inner mitochondrial membrane 10B)
- TJP1 (tight junction protein 1)
- TMCO4 (transmembrane and coiled-coil domains 4)
- TNFAIP1 (TNF alpha induced protein 1)
- TRMO (tRNA methyltransferase O)
- TRUB2 (TruB pseudouridine synthase family member 2)
- TSLIG1 (tRNA splicing ligase complex subunit 1)
- TSPAN15 (tetraspanin 15)
- TSTD2 (thiosulfate sulfurtransferase like domain containing 2)
- TUBAL3 (tubulin alpha like 3)
- TYW2 (tRNA wybutosine-synthesizing protein 2)
- UBOX5 (U-box domain containing 5)
- UGCG (UDP-glucose ceramide glucosyltransferase)
- UNC5B (unc-5 netrin receptor B)
- UQCR10 (ubiquinol-cytochrome c reductase, complex III subunit X)
- UQCRQ (ubiquinol-cytochrome c reductase complex III subunit VII)
- ZBED5 (zinc finger BED-type containing 5)
- ZBED6 (zinc finger BED-type containing 6)
- ZBTB12 (zinc finger and BTB domain containing 12)
- ZBTB44 (zinc finger and BTB domain containing 44)
- ZDHHC12 (zDHHC palmitoyltransferase 12)
- ZFP90 (ZFP90 zinc finger protein)
- ZG16B (zymogen granule protein 16B)
- ZNF174 (zinc finger protein 174)
- ZNF205 (zinc finger protein 205)
- ZNF274 (zinc finger protein 274)
- ZNF367 (zinc finger protein 367)
- ZNF480 (zinc finger protein 480)
- ZNF526 (zinc finger protein 526)
- ZNF567 (zinc finger protein 567)
- ZNF584 (zinc finger protein 584)
- ZNF706 (zinc finger protein 706)
- ZNF776 (zinc finger protein 776)

Down-regulated or lower (146):
CSNK1G3 CRAMP1 SOCS2 TMEM101 ASAP3 TMEM64 BAHCC1 SPATA2L STMN1 RCAN3 DCAF4 ANGPTL4 NF1 CDKN1A FGD1 SET MED8 SEMA4G SLC16A3 FGFR4 MTHFD2L AKNA MT1X PAIP2 FBXO33
HKDC1 SNTB1 PUM1 UBE2W FHIT HOXA7 JPT1 PLEKHN1 ARFGEF3 PET100 DBNL SOD1 FN1 ZSWIM3 CTNND2 ZMAT3 UBL3 DOP1A ATP5IF1 UBE2M CCDC90B ANKRD36 ABTB2 STYX POF1B
ELF4 S100A16 TMEM200A MTRF1 MYO18B DCAF5 BLOC1S4 NEBL RTN2 RFNG GPN2 FBXL15 PECR TRAF3IP2 HTT REEP1 CYP27B1 RAB27B TMC4 FGB TLE5 TRIM62 HSPA8 HPCAL1 PPP1R14C
MYZAP PTCD2 ZKSCAN4 WDR20 SGTB ETAA1 ERC2 CLN8 TSSC4 DOLK YAE1 IFIH1 RAB6D TPM4 IL10RB IRF5 HRH1 SLC39A7 FRMPD3 FAM219A KIFC3 TFG SLC16A6 LYST ATXN7L3B
PLAUR INHBA CALD1 COL6A3 DOT1L MISP3 WNK2 RWDD1 TOX2 ZNF14 COX5B N4BP2L2 ATP6V1E2 GORASP1 PFKFB4 DES TMEM184C TMEM120B PHYKPL TSKU TNNC2 NDRG1 CKM CDC26 ATXN2
CYP4F11 EPB41L5 FTL NEB NOTCH3 NOVA1 PDRG1 ROBO3 BLOC1S2 RNF5 BSDC1 UNC13C PLEKHH2 MED18 TMSB10 ADIRF MIER2 LRFN4 RPL36A TLR9 PCGF5
